Organism: Homo sapiens
Source: Harmonizome dataset CMAP Signatures of Differentially Expressed Genes for Small Molecules
Set type: small molecule perturbation
Association: gene-small molecule associations by differential expression of gene following small molecule perturbation
Measurement: gene expression by microarray

Increased expression (99):
ACTA2 AMOTL2 APOE AREG ARHGEF2 ARMC6 ATF3 BHLHE40 BTG2 CCNG2 CD55 CDKN1A CHAC1 CHRNA4 CLCN6 CLGN CLU CSGALNACT1 DDIT3 DDIT4 DUSP4 EIF1 EPHA2 F3 FAS
FBXO2 FOSL1 FSTL3 GADD45A GATA6 GBP2 GK GPR135 GPR37L1 GPR87 GRB10 GREB1L GRIK2 GRM1 GTPBP2 HIC2 IL6ST INHBE IRS2 JUND KCNA5 KIF21B KIF25-AS1 KLHL24 LAMA4
LOC100129648 LPIN1 LYL1 MAFF MAP1B MARS1 MDM2 MFAP3L MMP1 MMP14 MT1E MYCNOS MYL6 NF1 NFATC1 NFIL3 NFKBIL1 NKTR NUPR1 PAPOLG PMAIP1 PNRC1 PPP1R15A PPP4R4 PSMB1
PSPH PTPN21 RASGRP1 SESN1 SLC16A4 SLC1A4 SLC7A11 SNAI2 SNCG TES TGFA TIMP4 TJAP1 TMEFF1 TNFRSF10B TRIB3 TRIM36 TSC22D3 USP2 VEGFA VLDLR ZFP36L1 ZNF639 ZZEF1

Decreased expression (98):
- ABCA11P (ATP binding cassette subfamily A member 11, pseudogene)
- ACO1 (aconitase 1)
- AKAP12 (A-kinase anchoring protein 12)
- ANKRD36B (ankyrin repeat domain 36B)
- ARAF (A-Raf proto-oncogene, serine/threonine kinase)
- ARHGEF26 (Rho guanine nucleotide exchange factor 26)
- ATG2A (autophagy related 2A)
- ATP8B1 (ATPase phospholipid transporting 8B1)
- B4GALNT1 (beta-1,4-N-acetyl-galactosaminyltransferase 1)
- BARD1 (BRCA1 associated RING domain 1)
- BRINP3 (BMP/retinoic acid inducible neural specific 3)
- C9orf40 (chromosome 9 open reading frame 40)
- CCNE2 (cyclin E2)
- CEP170B (centrosomal protein 170B)
- CHMP6 (charged multivesicular body protein 6)
- CYP1A1 (cytochrome P450 family 1 subfamily A member 1)
- CYP26A1 (cytochrome P450 family 26 subfamily A member 1)
- DEPTOR (DEP domain containing MTOR interacting protein)
- DIP2A (DIP2 acetate--CoA ligase A)
- DLEU2 (deleted in lymphocytic leukemia 2)
- DMTF1 (cyclin D binding myb like transcription factor 1)
- DNAJC22 (DnaJ heat shock protein family (Hsp40) member C22)
- DTL (denticleless E3 ubiquitin protein ligase adapter)
- E2F8 (E2F transcription factor 8)
- ECH1 (enoyl-CoA hydratase 1)
- EDC4 (enhancer of mRNA decapping 4)
- EHHADH (enoyl-CoA hydratase and 3-hydroxyacyl CoA dehydrogenase)
- ELOVL4 (ELOVL fatty acid elongase 4)
- ENDOD1 (endonuclease domain containing 1)
- EOGT (EGF domain specific O-linked N-acetylglucosamine transferase)
- ERCC5 (ERCC excision repair 5, endonuclease)
- ERCC6L (ERCC excision repair 6 like DNA helicase)
- ESRP2 (epithelial splicing regulatory protein 2)
- FAAP100 (FA core complex associated protein 100)
- FAAP24 (FA core complex associated protein 24)
- FANCG (FA complementation group G)
- FRG1 (FSHD region gene 1)
- GHR (growth hormone receptor)
- GNL2 (G protein nucleolar 2)
- H2AC17 (H2A clustered histone 17)
- HGS (hepatocyte growth factor-regulated tyrosine kinase substrate)
- HHEX (hematopoietically expressed homeobox)
- HSPA2 (heat shock protein family A (Hsp70) member 2)
- KCNMB4 (potassium calcium-activated channel subfamily M regulatory beta subunit 4)
- KLC2 (kinesin light chain 2)
- KRT15 (keratin 15)
- L2HGDH (L-2-hydroxyglutarate dehydrogenase)
- LOC100272216
- LRRC8E (leucine rich repeat containing 8 VRAC subunit E)
- LYPD1 (LY6/PLAUR domain containing 1)
- LYPLA2P1 (LYPLA2 pseudogene 1)
- LYRM2 (LYR motif containing 2)
- MANBA (mannosidase beta)
- MCM10 (minichromosome maintenance 10 replication initiation factor)
- MTERF1 (mitochondrial transcription termination factor 1)
- NABP2 (nucleic acid binding protein 2)
- NBEAL2 (neurobeachin like 2)
- NCOA4 (nuclear receptor coactivator 4)
- NES (nestin)
- NKRF (NFKB repressing factor)
- NLK (nemo like kinase)
- NRDC (nardilysin convertase)
- OTUD3 (OTU deubiquitinase 3)
- P3H1 (prolyl 3-hydroxylase 1)
- PAFAH1B3 (platelet activating factor acetylhydrolase 1b catalytic subunit 3)
- PALS2 (protein associated with LIN7 2, MAGUK p55 family member)
- PARD6A (par-6 family cell polarity regulator alpha)
- PHKG2 (phosphorylase kinase catalytic subunit gamma 2)
- PLA2G15 (phospholipase A2 group XV)
- PPP4C (protein phosphatase 4 catalytic subunit)
- PRR15L (proline rich 15 like)
- PSMC4 (proteasome 26S subunit, ATPase 4)
- PXMP4 (peroxisomal membrane protein 4)
- REPIN1 (replication initiator 1)
- RPH3AL (rabphilin 3A like (without C2 domains))
- SELENBP1 (selenium binding protein 1)
- SH2B2 (SH2B adaptor protein 2)
- SIRAL2 (SIR2 antiphage like 2)
- SIRT7 (sirtuin 7)
- SLC12A7 (solute carrier family 12 member 7)
- SLC25A28 (solute carrier family 25 member 28)
- SLC37A1 (solute carrier family 37 member 1)
- SUV39H2 (SUV39H2 histone lysine methyltransferase)
- TESK2 (testis associated actin remodelling kinase 2)
- TH (tyrosine hydroxylase)
- TMEM11 (transmembrane protein 11)
- TNS2 (tensin 2)
- TPST1 (tyrosylprotein sulfotransferase 1)
- TTLL1 (TTL family tubulin polyglutamylase complex subunit L1)
- TTLL12 (tubulin tyrosine ligase like 12)
- UBE2S (ubiquitin conjugating enzyme E2 S)
- ZBED8 (zinc finger BED-type containing 8)
- ZNF107 (zinc finger protein 107)
- ZNF248 (zinc finger protein 248)
- ZNF394 (zinc finger protein 394)
- ZNF408 (zinc finger protein 408)
- ZNF778 (zinc finger protein 778)
- ZXDC (ZXD family zinc finger C)

Gene list: pyrvinium-870
